Set: AD-51-SS86_10uM (part 1 of 2)
Species: Homo sapiens
Database: Harmonizome dataset NIBR DRUG-seq U2OS MoA Box Gene Expression Profiles
Description: Dose=10uM, Ack1 inhibitor 37, ACK tyrosine kinase inhibitor targeting TNK2 (Novartis, 11684994)
Link: https://pubchem.ncbi.nlm.nih.gov/compound/11684994
Set type: drug perturbation
Association: gene-drug perturbation associations by differential expression of gene following drug perturbation
Measurement: gene expression by RNA-seq

Increased expression (329):
RPS2, RPL31, RPS13, RPL7, RPL37, RPL26, TMBIM6, RPL9, MT2A, RPS24, VIM, EEF1B2, TPT1, TMSB10, RPL22, RPL4, RPS3A, RPS21, AHCY, RPS20, BTN3A3, RPL38, LDHB, PFDN5, RACK1,
EEF1A1, RPL35A, OCIAD2, MT1E, SERF2, B2M, PSMA2, RPS6, CCT5, EIF3L, RPL35, SLIRP, MDH2, SRP72, RPS29, ATP5F1E, EIF3K, MYL12A, RPS4X, NDUFA6, PEBP1, GTF2A2, RPS8, COX5A, RPA3,
HSBP1, LSM3, CACYBP, RPL5, RSL24D1, RANBP1, MFSD2B, EID3, POMP, PPA1, SPCS1, BOLA3, NUDT21, COX6A1, SLC25A5, RPS23, COX7B, RTRAF, RPL27, RPL15, RNASE1, HMGA1, COX6C, PABPC1, RPL36AL,
HSPE1, RPL12, ATP5PD, PAGE2B, TXNDC17, CDK2AP1, SPCS3, RPL36A-HNRNPH2, RPL27A, HSP90AA1, CD44, PTGES3, NACA, RPS25, RPL23, CNIH4, SRFBP1, HYPK, PSMB3, RPLP2, PAICS, NBEAL1, CD59, XAGE1A, ZCRB1,
TMEM59, BCAP29, S100A10, EEF1D, DPM1, RAB13, RPS27A, RPL29, FKBP3, DGUOK, COXFA4, RPL6, TGM2, RPL19, RPL32, MYL12B, EIF3F, DMD, RPL26L1, COX7A2L, PSMB2, TMCO1, NHSL2, ELOC, SRI,
PDCD5, SSBP1, LDHA, NME2, RPL23A, RAN, NDUFC2-KCTD14, NDUFS4, MAP3K13, UQCRB, NDUFA12, RPL14, CENPS-CORT, LAPTM4A, TATDN1, PSMB4, UBE2D3, SKP1, TMEM230, SNRPD3, ARMC10, ATP5F1C, MMADHC, PSMG1, NSA2,
TMEM14A, SERPINA1, ANXA2, MMP3, EEF1G, PPIA, RNLS, CENPN, UFD1, CLIC4, FBXO17, PRDX4, GLRX, EIF3H, PRKAR1A, MYL2, CD63, RPL7A, HEBP2, CNIH1, PSMA7, BRMS1L, C1QBP, NR4A2, APPL1,
COX7C, ITGB5, PRCP, PET100, RIN3, OSTC, C2orf76, SSR3, PLP2, SDHB, ERO1A, MYO5B, ATP6AP2, SAA2, SNRPD2, TIPRL, EIF1, CMSS1, PCNP, PSMD14, RPL39, LSM5, TPM3, RPS15A, EMP2,
PAGE2, ESM1, SMAGP, RPL3, ATRAID, LSM6, PYURF, CIAO2A, BTG3, C8orf88, TMA7, SELENOK, RAB10, UBE3D, MRPS22, LHFPL6, VSTM1, CCNG1, TPM2, NRG1, ALDH18A1, MIS18A, NDUFB6, RCAN2, C12orf75,
PABPC4, PPP1CC, OIP5, EIF4B, ARF4, PPP6C, RBP5, UROD, BORCS7, SGPP1, HSPA9, TMEM123, NUMB, UTP4, DRAM1, RAC2, CNBP, RCN1, ETV4, MFAP5, MRPL15, UBASH3B, GOLGA4, RTN4, CD164,
SNRPF, CBX3, RPF2, PPIH, GNG12, RNF181, MRPL21, BCAM, SET, EEF1E1, ATP5ME, MAP1LC3B, ENY2, CKLF-CMTM1, SOD2, MLXIP, KIF1C, TMED3, TMEM43, MRPL33, RPL17-C18orf32, CD9, STAC, MTCH2, FTH1,
GPN1, PPP1R42, TRAM1, CCDC124, FAM162A, PRDX3, TMEM126B, ARPC3, ARL6IP4, SNRNP27, RNF11, SNRPE, CXCL3, FAM177A1, SNX22, PIGH, ZC3H7A, COX4I1, PPT1, RRM1, TP53RK, DCBLD2, OCIAD1, COPS3, NRIP3,
BANF1, NME1-NME2, SUB1, SIGMAR1, SLC1A6, GSPT1, CERS1, EIF3M, TRABD2A, METTL9, PXDN, LRRC37B, HOXA10, THOC7, EIF4G2, PSMB7, YWHAB, ATG5, ACTG1, TFE3, DNAJC19, PTTG1, ETFA, LAMB1, SLC44A3,
LYAR, UNG, MT1H, WASHC3

Decreased expression (5367):
COL1A1, ASB6, TMUB2, MRPL14, TACO1, INTS1, SMIM7, PAQR4, LRIG1, TRAPPC1, RNF216, INTS5, DAG1, RCC1L, TWF2, SNRPN, HEXA, RIPOR1, ZNF749, HACL2, CCDC167, FADD, NSMCE1, ABCF3, NXF1,
TRIP6, DDIT4, SMIM29, TUBB4B, CNPY4, DTYMK, FAAP20, E4F1, CENPM, CTSA, RFC2, DHRS2, PI4K2A, CHST12, JMJD6, CBX5, FANCA, SMARCA4, PDXK, UROS, NME6, PMPCA, ZNF579, IST1, SNRPA,
JMJD8, MRPL30, NIT1, MTLN, CENPO, KLC1, MUL1, HBP1, MVB12A, SRSF5, MRPL54, HDGFL2, ANAPC11, IRF2BP2, ATG4B, POLA2, ACOT1, ZNF544, MROH1, NDUFB10, LRRFIP2, PDCD7, POLD1, TNRC18, ARHGEF40,
NDUFB7, KAT5, MCM3, SAP30BP, DHX30, SERTAD3, MGAT4B, MOGS, PPIE, PPOX, PAFAH1B3, DHRS4, NAGLU, RARA, IFI27L1, SDHA, MAGED4B, KRT75, LAMTOR4, TOR1AIP2, RNASEH2C, LACTB, COX8A, SCAF1, MRPL44,
LRRC8A, SLC38A2, TMEM203, DNAJB1, MDK, INTS11, SLC12A7, MID1IP1, MTFP1, PHPT1, EMILIN2, EHD2, PPP2R2A, VAC14, RMND5B, HES6, TRIM58, SERPINB6, POLR2L, RPS6KA1, SCAP, PFKM, GSDMD, VGLL4, ID1,
NUDT8, RNF138, CZIB, ISG15, POLDIP3, NDUFV3, TRIM27, CCNE1, ASL, RABAC1, NCAPH2, WASHC5, IER3, DCAF11, TEDC2, MEA1, TTC1, UBXN1, NAT14, RAD9A, PPP1CA, FOXP1, NCKIPSD, EVL, STARD10,
LONP2, COQ9, ASXL1, COX14, DHRS11, ANKRD54, PSORS1C1, NPLOC4, UBB, SREBF1, PPP4C, SNUPN, MICA, NDUFAF8, ARF5, VCP, PAF1, THAP11, TRUB2, DLST, TACC3, RNF145, HDLBP, CTNND1, CDCA5,
NSDHL, CALR, CCDC12, DHCR7, GGCX, ERBB2, CD70, P3H4, DNAJC9, LFNG, UCP2, ASPSCR1, SDF2L1, RHBDD2, VAMP2, PDZD2, MAP4K2, CHCHD6, TMEM205, JPT1, MAGED2, MEPCE, TUBG1, HSPB1, DIAPH1,
HIF1AN, C1orf122, FZD2, MAPK7, CST3, MAGED1, TMEM132A, SERPING1, ZNF593, UBE2L6, WDR3, C1orf198, OAZ1, CLU, STK11, HNRNPD, SYCE1L, CBX2, SWI5, RABGGTA, VPS28, REXO2, TRIB3, ITGA5, LGALS1,
CDCA2, AP2S1, PITPNM1, RPP25L, SMCO4, MRPS11, BRD2, ZNHIT1, GJD3, AKAP8, PRKAR2A, TFIP11, BCKDHA, EIF4E2, KCTD14, SUV39H1, PIP4K2C, POLR3H, RBM6, PIP4P1, PHF23, VPS37C, SELENOM, CDPF1, DHX38,
LAYN, ECI1, MAF1, MECR, XPO1, LUC7L, NAGK, HSPA1A, RXRA, CHMP4B, SPG7, TKFC, HDAC5, SNAPC2, COPA, BIRC2, TBC1D20, JPT2, CCDC97, HSD17B4, MFAP2, ID3, ERCC1, BIRC5, PRPF19,
OBSL1, MRPS34, NOP16, DHRS4L2, RPRD2, DENND5A, HEXIM1, BRD3OS, TIPE1, HPS1, RASSF7, SSNA1, AURKA, PPY, SLC20A1, SERPINH1, CNDP2, CXCL14, NR1H2, NDUFS2, MXRA8, THOC6, TUBB, COL12A1, DDAH2,
NF2, RECQL4, IP6K1, TRPC4AP, COMMD4, PROSER2, PRPF31, GPKOW, MTG1, SPPL2A, SDF2, GNAI2, GTPBP3, PMEPA1, PSMG3, TREX1, TRAF4, RPUSD2, MVD, NECAP2, PRPF8, HAUS8, U2AF2, CHAMP1, EFEMP2,
EPHB3, ATP6V1F, MED19, TRPT1, SERTAD1, ELFN1, XRCC6, PHC2, MRPL10, SUPT5H, CCT7, CCDC24, CCDC137, CDK2AP2, LPCAT3, LSM7, PKIG, USP5, SNW1, STX5, LAMA5, PEX39, KLHDC4, PROC, CPNE2,
HAX1, SPNS1, PCIF1, GUK1, NAA38, PRDX2, MRPL41, CSNK2A2, CACFD1, ARHGAP1, CDK5RAP3, SNX17, MVP, CNOT9, CAPNS1, ATOX1, PTRH2, NDEL1, CBX7, TRIOBP, UPF1, VPS16, LMNA, DDX41, GTF3C1,
EDC4, RRM2, FUOM, ZPR1, GPX1, ABLIM1, MAP1S, MSMO1, METTL17, STAT2, SUPT4H1, XBP1, SCAND1, MYDGF, GSN, ADIPOR2, LOC112694756, MAN1B1, TJAP1, TMEM115, ISG20L2, MIEN1, CANT1, CHTF18, JADE1,
TRIM47, TINF2, NR2F6, PFDN1, FAHD2B, FDXR, SSC4D, MOB2, GSTK1, POLD4, PHACTR4, KCTD10, TSPYL2, RPS3, OSER1, POLR2J, TUFT1, FOLR2, NISCH, MXD3, RNASE12, TK1, SDR39U1, PNPLA2, B9D1,
LRRC47, NAP1L4, RUNX1, SAFB, RELA, COMMD5, CENPV, RANGAP1, BCAS4, TIMM10, SLC33A2, FAM32A, POP7, FIS1, TOM1, MOV10, NTMT1, SYNPO, PHF1, RPL18, TUBA1C, XRCC1, TEF, DIPK1B, MICOS13,
NME3, CENPX, EDEM2, RPUSD3, SF3B5, LCMT1, KDM1A, AP2M1, LGALS3BP, GID8, PRMT2IP, GET4, GMPR2, CCNF, TMEM134, SIN3A, C19orf81, ZBTB45, OTUB1, GSTZ1, CKB, PCED1A, MRPL49, IMPA2, DDX54,
TMSB4X, PSMC3, MFGE8, VPS72, EFNA1, SAC3D1, GPANK1, NTHL1, PPP2R2D, SIVA1, FKBP2, KLHDC2, PINX1, DNAJC5, DSE, EP400, TAF11, ILKAP, ARFGAP2, RIC8A, PMM1, CLTA, KRT10, DSN1, OPA3,
FAM111A, PPP1R13L, GALNS, ORAI1, FHOD1, RGS12, LOC102724023, QTGAL, MEX3A, RNF24, ALAS1, RCE1, FANCI, MARCKSL1, ABT1, METRNL, CISD3, DGCR6L, B3GAT3, KBTBD2, BCAT2, ARF6, ICMT, SLC4A2, JUND,
ACAP1, IPO13, N4BP1, FES, MED16, PLEKHF1, IGFBP5, GNL3L, NDUFA11, AP4M1, LSM4, SLC35C1, SUPT16H, ADGRB2, TIMP2, POLRMT, GINS4, RBM10, MTFR1L, CERCAM, TRAIP, NR2C2AP, HDAC1, FJX1, RBM38,
SLC29A4, MYO9B, SH3GLB2, PKN1, TYK2, UQCRC1, NDN, EHBP1L1, PLAUR, TRMT61A, UQCR11, SLC35A4, PIEZO1, FTSJ3, CENPT, THOP1, RRP1B, MMACHC, CHAC1, FAM50A, FASTKD4, ORMDL3, FZR1, NNMT, SYNJ2,
C19orf25, MYBL2, PPP1R9B, L2HGDH, HUWE1, WIPF2, PCSK7, CCHCR1, UBE2J2, TRA2B, EIF4EBP1, DEF8, TIMM13, PDE4A, CDK11A, TRAPPC2L, TRAPPC4, FBH1, TLN1, FBXL15, ACTR5, COG5, UNKL, MIA3, GPAA1,
GALE, TMEM255B, TFDP1, IGF1R, NEDD8, MDFI, ILF2, SMPD1, APOBEC3B, MCRIP2, AP5Z1, ELP6, CAMK2N2, DIDO1, AMDHD2, KLHDC8B, BRAT1, THG1L, RPS10-NUDT3, CCDC22, ATF6, FAM120C, NOP56, NT5C3B, FRMD8,
ABHD16A, CAMK2G, PEF1, DUSP28, SLC26A6, NRM, TTL, CINP, TUBB4A, AP1M2, IRF3, LIN37, LLPH, TBKBP1, TLE1, MRPS18B, CAPN10, HMGCL, HMGCS1, ENC1, APLP1, GPC1, TGFB1I1, ACOT2, CDK10,
ABCF2, CHD4, CHST10, VPS18, CCNQ, MAP3K4, TNNI3, TXNRD1, SH3D19, ENO1, ATP6V0C, RGL2, DDX24, BOK, TMEM160, NOL12, FANCE, CDCA4, GOLM1, QPRT, RCC2, WDR82, LYPLA2, PPIL2, VPS39,
TOP3B, NUDCD3, UBE2C, EIF2S2, MRC2, PJA1, ECH1, EPHB2, PML, GTPBP6, LRPAP1, YDJC, GRWD1, NELFE, RBM23, RFXANK, PIKFYVE, SPSB2, TTYH3, KRT81, EBPL, PUSL1, DPM3, TMEM120A, OGDH,
MUC12, CENPA, GATC, CHURC1-FNTB, ZNF7, HYAL3, TRIM28, DDTL, GPRC5A, CNNM3, LETM1, CDCA3, JTB, PRKRIP1, WRAP73, CCDC32, CCS, MRPL53, NECTIN2, LAGE3, TNNT2, POMZP3, EFNA4, SIPA1, PRC1,
ENTPD6, FOXJ2, CSRNP1, TADA3, HMBS, FXYD6-FXYD2, PDLIM7, PPP1R26, MAP3K12, NREP, PES1, DNAJA1, DNAJC8, ARF1, PLK2, PI4KA, MARK4, SEPTIN8, CRYAB, ADGRG1, TUFM, RUFY1, MGMT, GNB1L, ZWINT,
RFLNB, TRIP10, TRIM56, ACADVL, TNFRSF12A, SLC35B2, UBE2G2, BCS1L, BRD4, TXLNA, PYM1, PAPSS1, PHLDB1, TGFBI, CACNB3, WDR45, AP3M1, CLSTN3, RELL2, ARL2, RXRB, NXT1, HSD11B1L, GAS6, TBC1D2,
TMEM184B, RPL10L, MRGBP, DDIT3, C12orf57, MUS81, DNASE1L1, GPNMB, WDR6, DOK7, POMT1, INTS14, KNOP1, WIPI2, POLE3, DOCK6, HYAL2, PSMD8, CADM4, SIRT7, DYNLRB1, MCAT, C19orf12, VPS45, TBCD,
LSG1, MAP3K6, REXO4, RPS28, RAB8A, PLCB3, PPP6R1, TMEM208, ANAPC7, GINS2, AURKB, HSPA5, DOK1, KIFC1, TTPAL, SS18, ARID1A, CDC42EP4, LONP1, PLCG1, KRTCAP2, MELK, TMEM222, ZFYVE19, ATP6V0B,
HNRNPAB, UBE2O, GADD45B, UNC45A, BMPR2, EZHIP, SYNCRIP, ARVCF, TBC1D13, SLC7A6, SUPT6H, C1QTNF2, SIPA1L1, RTN4R, NDUFS8, APBB1, UPF3A, PTOV1, C11orf71, POLR2E, PHLDA3, RPS19BP1, IFFO2, TRAPPC6A, KRI1,
ZNF133, LIMS2, CHMP2A, PI4KB, SPATA2, DNASE1, EIF6, OTUD5, MAPK14, CYREN, PMVK, PARD6G, DKC1, CEP131, USP25, TTLL12, URGCP-MRPS24, ANAPC5, BAZ2A, BBC3, PSMB6, UBTF, RBP1, IDH2, R3HCC1,
MTMR14, NECAB3, IFT22, KCNN4, NPPC, CIB1, CD320, NDUFA9, PLK3, CKS2, HSPBP1, COLGALT1, HTRA2, CDC42SE1, CHCHD3, HMOX2, RNF121, DTX2, ARL4D, TMEM250, TSSC4, SETD1A, NCOA3, PUS1, ADCK5,
SS18L2, TSPAN4, RPUSD1, SMIM13, ZNF3, JOSD2, ASIC1, ZFP64, ASPHD2, UCK1, NEURL1B, SLC25A11, ATP6V1E1, SPRYD3, F2R, FAM89B, GRB2, MRPS14, FLAD1, PIM3, ST3GAL2, CDC37, SF3B4, KNSTRN, AKR7A2,
DTNB, APEX1, TBCB, ACTR1B, WDR55, ATAD3A, LAMB3, B4GALT3, ERCC2, SLC44A2, TPST1, DENND10, IER5, NSUN5, KLHL25, MIEF2, PTGES2, IDH3B, CRKL, KATNB1, DPP3, PCOLCE, SEPHS1, ARHGEF1, ST3GAL4,
NUCB1, TPGS1, CD81, TARBP2, ZBTB17, TRABD, ABCB9, CTU1, SNX21, SELENOO, MRPL34, VPS11, CHRAC1, MAPKAPK2, SRSF6, ING5, LRSAM1, HGS, TRIM16, ATP6V0D1, LSM10, MKS1, BCL2L12, MLXIPL, HSD17B10,
CLDN4, AGO2, FN3KRP, MGAT5, DTNBP1, SLC6A8, TRNP1, PRRX2, SCO2, ARHGEF11, NIPSNAP1, PARK7, KIF2C, DNPH1, MTCH1, PPP1R35, UBAP1, SPATA33, ZFPL1, SKI, LOXL1, CADM3, WRAP53, PSMB5, CCDC142,
KREMEN2, FOXS1, CDK5RAP2, MIER2, GAMT, PARP2, CCDC127, SLC25A26, YPEL5, PIGW, TPTEP2-CSNK1E, EDN2, LIMS1, MYPOP, AP3S2, EIF2B5, MPZL1, TEX264, EIF3C, PLCD1, CLPTM1L, SQSTM1, TANGO2, NDRG1, NINJ1,
ELAVL1, SNRPC, TRAPPC3, SFTPA2, CDK4, ARRB2, ZNF48, MIDN, NLE1, ARSA, MYEOV, AACS, C8orf33, CEBPZOS, STAT6, FOXK1, ZFYVE21, LHPP, SNRPB, RSAD1, EEPD1, BSG, YRDC, PSRC1, MAT2A,
TUBA3C, LPCAT1, NCOR2, RAD54L, RTF1, RNF25, IGFBP6, PYGO2, CDT1, ANKRD40, DENR, CKAP4, NUDT14, EIF3G, PRKD2, ZFYVE26, ORMDL2, CRIP2, PLD2, PEX10, WDR24, SLC12A4, SCRN2, STX3, ZDHHC12,
RAB11FIP4, KRT17, BIK, SPACA6, RARRES2, CNPPD1, NUBP2, SNRNP70, PDLIM1, CTDSPL, PHKG2, UBL4A, VPS33A, TELO2, PCBD1, RPL28, INTS4, FBXO44, ACOT7, PLEK2, TSPAN5, C1QTNF12, DNM1L, ALG1, IRGQ,
DCP1B, PIF1, VAMP3, MMP24, SSU72, B9D2, ZBTB5, LMNB2, WBP1, PNKP, DUS3L, BCL7C, CDKN1C, MTERF4, NT5DC2, DERPC, WNT11, ADI1, SPRYD4, GOLGB1, UQCC3, ADNP, DDB1, PPP2R1A, SIGIRR,
PKNOX1, DOHH, MYL6, EIF1AD, MPDU1, EIF3B, ALOX5, SDC3, NAT10, RPN1, PRR5, NOTCH2NLC, SLC39A14, BABAM2, KCTD2, DHX33, MSRB2, AFTPH, CHD8, PIDD1, LAMTOR5, TSC22D1, UBL7, EXOC3, CYB5A,
TCF25, JRK, DPYSL4, ROGDI, FLNA, UBA1, RNF5, SHB, ZNF251, GPR137, WASHC1, ELMO2, GEMIN7, ZFYVE27, TMED9, RRP7A, CSDC2, MMP14, MUC1, FOXK2, POC1A, TGFB1, BDH1, RAB11FIP3, CAVIN1,
GLB1, IRS1, LBX2, HRAS, MRPL12, C8orf76, APEH, PGK1, PIAS4, ISCA2, GALNT2, SMAD3, UBE2Z, ZKSCAN1, TBCC, PCBP1, EXT2, SETDB1, MVK, SNX8, ANKHD1-EIF4EBP3, TBC1D1, PLD3, ESYT1, SMIM12,
UBAP2L, DYNLL1, NT5C2, TNNT1, AP5B1, STAT3, MYH10, MON1A, C12orf43, MED11, RAB40C, SLC35F6, DEPP1, MED6, PLEKHM2, PGM1, GLS2, LMCD1, KIAA0232, CCDC51, RRP8, MKRN2, SPSB3, ETHE1, MRTFA,
CCM2, PRRC2B, TTC23, CBY1, ST20-MTHFS, STK16, SLC29A2, DNAJB12, BCAR1, METTL3, CHPF, HSPA1B, RNF31, OTULIN, GUCD1, STIP1, MIGA2, SMU1, DDX6, ESPL1, RANBP9, MRPS17, PHETA2, PLIN4, RTL8C,
AXIN1, CHMP6, TMEM9, CEP250, ANKRD9, CORT, SLC2A8, HMGXB3, ZFAND2B, TRIM41, IQSEC2, TAOK2, SPECC1L, CHMP7, EFNA3, ACADS, SYNGR1, ELOF1, EXOSC4, ZNF410, ERCC3, SPTAN1, AKAP8L, SCD, CMTM3,
POFUT2, TNFRSF1A, GIT1, INO80B, ZNF599, CALB2, DHPS, NUMA1, SACK1H, NDUFA2, YPEL1, KIF3C, NONO, PRDX1, PTRHD1, HTATIP2, RASGRF1, COMMD7, ZNF668, TPM1, MICAL3, PPT2, IFI27L2, ZNF384, ETF1,
HADHA, EEF2KMT, GPS1, GATAD2A, RABIF, PDPR, CLK3, RNF10, NCAPD2, TEX10, TOMM70, GNAZ, INO80E, C1orf53, YEATS2, THOC5, FSD1, CCDC152, GFOD2, CTBP2, PRPF40B, ASCC1, CDA, C5orf24, BIN3,
JPH3, RBFA, TSEN54, TMEM9B, KAT8, CHMP1B, FBXW5, HNRNPM, NFKBIE, SLC7A8, FBXL18, MDP1, TIMM8B, SEC24C, MED8, ISOC2, CTNNBIP1, FXR1, MAPK1IP1L, ITGA7, GNS, SDC4, FECH, LMBR1, COMMD2,
NUP62, YTHDF1, MRPL55, POMT2, ABHD4, SOX12, BATF3, KMT5A, MRPL47, VAMP8, TTI1, TMEM200C, EEFSEC, DRC4, RNF187, HCFC1R1, ORC4, TOE1, WDR74, UBIAD1, DRG2, SERTAD2, GTF3C4, PSMG4, GPX8,
FAF2, FEM1C, METTL26, ZMIZ1, EGLN2, SLC25A28, C8orf58, TMEM238, WDR4, DNMBP, SLC25A15, GRHPR, NEIL2, FAM219B, OXLD1, INAFM1, SCRIB, IDH3G, SH3BP5, TLCD3A, CYTH3, POLR2D, TIGD5, FAM114A1, EXOSC5,
CUEDC2, ZW10, PRAF2, C1orf174, CIAO1, PRPF6, PEMT, TIMM10B, SLC39A3, CARHSP1, RRBP1, DDB2, MRPL17, GNB5, NAA40, LETMD1, RPAP1, FOXO6, IVD, TMEM186, EXOSC6, ACOT4, TUBB6, CASP3, CHAF1A,
PCGF3, PICK1, RALY, GATB, PPIL1, GLG1, SPEG, CCNB2, TNS3, RAB31, KIF18B, DECR2, DUS2, AP1S1, CYFIP2, GRN, FITM2, GPAT4, ZMAT2, MCL1, TCEA2, SLC19A1, DHX57, POLL, ATRIP,
POLR2H, TESK1, PEPD, CHCHD5, SLC1A5, IMMP1L, STAB1, SLPI, CMTM6, HNRNPA2B1, MAPK8IP1, CYB5R1, CD151, REEP4, ASF1B, DDRGK1, IMMT, UBC, PTCD1, SLC39A11, TRIM11, PELP1, GALK1, CDK5, ARHGAP10,
CSNK1D, AP2A1, PPP2R5B, LIN7B, ALDH1B1, NOLC1, RNF34, INHBA, NHP2, SDHAF2, CLSTN1, CKAP5, OPLAH, RNMT, IGBP1, AKR1A1, INPP5K, DPP7, PHETA1, IL17RA, SDSL, TIMELESS, FASTK, CFLAR, IMPDH2,
KDM4B, PLEKHG2, RHOT2, MICU1, PHGDH, CPNE1, FANCD2, BAD, ZC3HAV1, COL16A1, DKK3, DCUN1D2, GSTT2, DGCR8, MRM3, SMG9, CD2BP2, DHODH, TSC22D4, DHX40, RING1, PSMD11, MRPS25, CITED2, TRADD,
SGPL1, BMERB1, RPLP0, ZNF446, AMPD2, TMEM38A, ANKRD52, KANK2, C1orf216, HDDC3, FASN, NT5C, IGF2R, DALRD3, ERG28, EPB41L1, GLYCTK, GABARAP, DAXX, ATF7IP, PISD, RPS5, MXD4, VAMP5, TAGLN,
IGSF8, COL18A1, C19orf33, PCNX3, HDAC3, DCAF8, CACNA1A, RNPS1, POMGNT1, NES, CCDC102A, SMYD5, P4HB, CYTH2, APRT, CREB3L4, WDR54, AGBL5, YJU2, RILPL2, MYRF, EEF1A2, DCBLD1, MARK3, ATMIN,
CDC42EP2, INAFM2, SMPDL3B, TAFA5, THOC3, PUM1, YIF1B, PKMYT1, HR, GALNT10, RPP30, COA1, FLYWCH1, BAG3, ACSL3, APH1B, PIAS1, GNB2, ASB1, LRP3, CFL2, TSPO, ERLIN1, COX19, SLC39A9,
SLC1A4, SOX9, ZFAND2A, GNA12, LRTOMT, KLF6, TIMMDC1, SENP2, TFPT, TNRC6B, OTUD3, MSL1, ZNF703, SDC2, BLOC1S1, TBC1D17, UBAC2, SNN, CHST3, SEH1L, MAPK12, ADCK2, CCNI, PLEKHO2, TLK2,
RAB27A, RTCB, SPTB, SLC25A19, NADSYN1, ATG13, RPRD1B, SLBP, TOR2A, MED12, USP47, FOSL2, MCM7, HSDL1, SHKBP1, TPRN, HAGHL, P3H1, TBC1D14, ABHD12, ZRANB2, XRCC3, LMBR1L, NFKBIL1, MAGEA11,
ZBED4, NTPCR, POLR3D, PSMC3IP, RAB26, RPS15, DYSF, SAFB2, NDRG3, CCNO, DNMT1, DUS1L, EHD1, RMDN3, TRIR, CCDC85B, MAB21L4, NCDN, TMED1, GIGYF1, WDR13, FAM193B, KEAP1, SKA1, PPM1G,
RRAS, LRRC14, RIPK1, ADCY6, KCTD15, DNTTIP1, RTL10, LAMTOR2, RHNO1, HELZ, UBXN2A, ANTKMT, GAPDH, PRKAG1, RAB7B, GBA2, LZTR1, PNPLA6, GPN2, ZNF789, SSH1, PDRG1, DDX17, WDR46, ZNF791,
SEPTIN2, USB1, YIF1A, POLR2B, SRPK2, STRN4, LUZP1, CMBL, RNASEH1, THTPA, ATPAF2, MRPL37, CBFA2T2, PRRC2A, TUBGCP3, TIMM17B, ZNF395, ARMC7, MRPL57, RPL37A, MAP3K14, WDR41, SCAMP3, SH2B2, NADK,
LYPD6, FAF1, VKORC1, PPM1J, SATB2, CCDC80, PLOD1, RUSC1, SMUG1, WDR70, GLT8D1, PEX2, KRT7, TRO, NFYC, RTF2, SPATC1L, IER5L, ENO2, ALDH1L1, KPNB1, PPHLN1, MCM6, CMC4, LRP10,
CCN2, PNMA6A, PHF20, PLA2G15, ERP44, COPS7A, TPRA1, DAPK3, SNRNP40, MIIP, SUOX, FLOT1, TMEM53, EIF4ENIF1, FADS2, SLC25A1, CDCA8, LMF2, DUSP14, CTXN1, TMEM60, DNAJC11, SCRN1, MCC, TACR1,
ZNF609, RAPGEF1, CCDC134, CTDP1, MCAM, WNT5B, SELENOS, PACSIN3, RAB11FIP5, TMEM11, YPEL3, SAMM50, KIF22, SLC25A4, GMPPB, NUDT18, FKBP4, CERS4, ERFE, CBR1, PCCB, ZNF394, EXO5, SLC27A1, SARS2,
LAMP1, MSI2, PCK2, PSMC5, CPA4, SBF1, NDUFA13, CCDC85C, YY1, FIBP, MTURN, CSTB, RUSC2, GATD1, ARHGEF10L, SON, TSPAN17, DDR1, RFX2, GGA2, PRKAB1, GABARAPL1, MN1, SEMA3F, TAF8,
CSNK1E, AAMDC, CDC6, POGK, UBAC1, NR1D1, DUSP7, SPIDR, TSKU, SLC35B1, WDR5, MYL9, ARG2, ATG101, GCC1, TUSC1, CHD3, SLC67A1, FIBCD1, FANCC, S100PBP, TMEM138, RIMS3, STMN1, ROMO1,
MSH6, METTL23, TMEM41A, EAPP, ANO10, IGSF9, B4GALT5, MOSPD3, HSD17B7, CLSPN, ZNF32, FNDC4, SLC27A5, GXYLT1, MICALL1, POLD2, RHPN1, OLFML3, PRPF40A, COQ8A, ITPKA, SPHK1, RGS3, TMEM214, INPP5J,
SLC25A44, SH3BP1, STUB1, SHC1, ABHD11, PNKD, ARFIP2, YIPF2, BLOC1S4, RNF167, ACTL6A, ITPA, RPS6KA4, VPS33B, PALM, MRPL40, ATXN2, B4GALNT1, NDE1, VEZF1, ECE1, PER1, LSMEM2, NAGA, DCAF16,
ACSS2, DCP1A, RUVBL2, AGO1, ARFGEF2, LZTS2, ZDHHC8, APEX2, TLNRD1, THAP7, POP5, AURKC, TLE3, RRP12, EIF4A3, KRT80, GPSM1, DTD1, MAP2K5, ACAP3, PLXNA3, KCNMB4, LTBP4, DERL2, BLVRB,
TTYH1, MIF4GD, MAPRE1, ATP6AP1, LENG1, TMEM268, EGFL7, DDX11, CTSF, NEFL, AIFM2, PEX14, MTFR2, ARHGEF25, ASPHD1, CABIN1, AQR, ABAT, IPO11, LOXL4, RANBP3, KCNIP3, AP1G2, KLF16, AKT2,
ASAH1, ROBO3, EXOSC2, RRP36, SURF2, FAAP24, PHAX, NDUFV1, POMGNT2, DMAC1, BCL10, SYNGR2, UBTD1, EPHA2, TCFL5, IPO4, NAE1, SNX1, ZNF853, EIF5AL1, UMAD1, CSKMT, SLC6A4, PTPN23, DNAJB2,
ZDHHC4, DNAJC1, POLR2J3, IBA57, DMAP1, EPHB6, UXT, ARHGEF26, FAM120AOS, SF3A2, LINC02762, POLR2F, BRD8, RBM28, TUBD1, CNN2, NFKB1, ESYT2, VPS37B, MPPE1, GABARAPL2, POLE, MELTF, DHX15, UNC13D,
SLC2A1, G6PC3, WIPF1, STOML1, PTP4A3, CLEC11A, B4GALNT4, PAIP2, DCTN2, E2F1, JUP, ARL4C, MGME1, MICOS10, USP7, POLDIP2, CNPY3, TIMM50, CLCC1, ZFP36L2, PPP1R8, FLRT2, ACO2, RGMB, ELOVL5,
TUBB2B, COMMD9, FAM120B, PREPL, RELT, TSPAN31, TBL2, SIRPA, CSTF1, WDR73, NDUFS7, AAR2, SEC61A1, APMAP, ECSIT, ELP5, STAM, SDF4, GATAD2B, MOB1A, HSPA8, ZFPM1, KCNAB2, FDFT1, FEN1,
DYNLL2, SLC25A25, POLR3K, SP3, WASHC2A, ATXN1L, A1BG, KCTD20, CDK9, PXDC1, KRT8, ZNF581, MRPL16, ATP6V1H, TNFRSF10B, WBP1L, OXCT1, NRF1, MCM4, PRELID3A, MEIS3, CLPP, TOP3A, SHFL, TSC1,
PCSK1N, RNPEP, SHMT1, ZRANB1, MON1B, TTC7A, SRGAP2, SRMS, FAM47E-STBD1, TAF9, ANKRD39, TOMM22, INPP4A, ZBTB42, COLEC12, LOXL2, CHERP, URGCP, DPEP3, UMPS, DAB2, ADCY8, ZNRD2, ARPIN-AP3S2, SNAPC4,
KRT14, SEMA7A, TCF7L2, SESN2, TGM1, ABCD4, IKBKB, NFRKB, FAM229B, EMID1, NUP98, RASA4B, RAB3GAP1, RAB6A, OGG1, SF3A1, RAD54L2, NPR2, PPAN-P2RY11, ANKRD11, ERI3, CLDN15, EDF1, RHBDF1, WDR18,
CSK, NIPSNAP2, SREBF2, KRT15, CCNB1IP1, TNFSF9, VSIG10, RAD51, CYBC1, DVL3, MAST3, RUVBL1, AHNAK2, SPSB1, PARN, SNRNP200, DUSP2, TECR, ZNF335, MAGED4, GCAT, DAGLB, TK2, RAB4B, XPNPEP3,
ANKLE2, USP22, TMEM184C, KIF9, FAM168B, KLHL17, CENPW, GTSE1, ZMPSTE24, DEXI, ZNF281, CHTOP, MMP24OS, ZNF451, RNASET2, XAGE5, TMEM219, SIN3B, TMEM41B, NBR1, EXOSC7, CDIP1, MPG, SP100, SCCPDH,
PPP1R10, MYORG, FAHD2A, PUF60, CEP95, HBEGF, THY1, PTK7, PLIN3, CDS2, STX4, RAP2B, RETREG2, CRELD2, DEGS1, LRRC28, CSNK1G2, TSR1, WNT10A, SLC66A2, TSEN34, CAPN5, MBOAT2, ITM2C, NUP214,
MRPS7, ALDH7A1, SORT1, UTP11, AMMECR1L, CCDC93, MAP4K4, UCK2, ADAMTS12, MTA2, USP35, TBC1D22B, WDR90, MICALL2, EMD, WAC, ZNF302, DYNLT3, CHURC1, TNKS2, POLR2I, STK11IP, HDHD5, C2orf42, ANKS3,
SLC52A2, SLC22A17, ARID3B, SHC2, LY6E, GNL3, MED10, STRADA, NMT1, VMA12, IRF1, GPR162, ZFYVE1, PIH1D1, GSDME, TANC2, FKBPL, ITPKC, MAD2L2, SURF1, RAMACL, PLEKHJ1, KYAT1, VHL, ZNF480,
HSD17B14, TMEM37, EI24, RFTN1, TMED4, HAGH, SH3PXD2A, ALPK2, HIRIP3, PLK1, NECTIN4, AP2A2, NFATC1, PEX11B, LMNB1, PARP3, ATG7, MRM2, SELENOF, NDUFA3, IFT52, HOXC11, YME1L1, ZNF529, UBE2S,
GPR107, TFDP2, PIANP, SLC20A2, MTFMT, ZNHIT2, HCFC1, GTPBP2, GPR161, DAZAP2, ZNF496, RHOF, ENO3, C6orf136, ZMAT3, POU2F1, FAM53C, CIAO3, GPC4, ACAD9, LIX1L, NANOS3, PSPH, LIN9, SPATA2L,
FAM168A, UNC119B, ZNF74, NENF, INKA2, DNAJB5, CASP4, GSK3B, DDX46, PMF1-BGLAP, TUT1, SHISA5, ZXDB, TOLLIP, C1D, AP3M2, GNG5, VMA22, CYB5D2, GOLGA3, KDM4A, WSB2, ZCCHC17, MAGEA6, FAM156B,
DUSP3, MAP7D1, PARP14, TUG1, NUDT19, TYW2, ELP3, UBN1, SNRNP25, CIRBP, ZDHHC18, PWP2, ACSF3, CSTF2T, SUMO2, ATP6V1B2, MTHFD1, CTU2, CYB561A3, RBM12, KCNH2, FAM234A, C19orf53, SMIM19, PTPN1,
ANKZF1, ESCO2, BOP1, MLF2, BUB1B, TAOK1, IDI1, AHSA1, TNIP1, SMC5, UBXN6, CDKN1B, RNASEH2A, HNRNPH2, NBEAL2, BEX4, PSMD9, ARFRP1, RFNG, PCNT, PEX26, PPM1M, CNOT8, TNS1, OSBPL5,
RPTOR, CHID1, ZNF688, ZNF526, C6orf47, P4HTM, MNAT1, RBM5, ATG12, TSLIG3A, EID2, ADNP2, NMT2, METRN, TM2D3, LYPD1, DNAJA2, LDB2, DLGAP5, LRIG3, TEDC1, COX15, PPP2R5E, DPYSL3, BANP,
CEP41, MBLAC1, SIL1, GSTM4, SLC12A9, KDELR2, KHK, BLM, PDGFA, DNAJC7, ZNF768, TAF13, PPP2R5D, PLEKHO1, MAMDC4, MALSU1, ZNF740, TIMM8A, SYT12, IRAK1, MADD, SGSM3, STX16, NXN, CDC42BPB,
EIF4EBP2, NGDN, DEDD2, MGRN1, MKLN1, TTLL3, ZNHIT6, NCOA5, FGFRL1, GATA4, GTF3C2, TPRG1L, CDK5RAP1, LLGL1, ELOB, MAF, FYRD1, LAMTOR1, RNF141, KPNA1, NPIPB5, COQ10B, HUS1, SGTA, CUL4A,
DBT, SDHC, ZDHHC3, IQSEC1, LRR1, PSPC1, FUCA2, TMEM185B, TMEM177, CRELD1, PFDN6, UAP1L1, FBRSL1, TMEM109, EPC1, CPSF1, TTF2, SAYSD1, PGAM4, KCNH3, TMEM79, MPHOSPH9, USP9X, ATAD3B, CSRNP2,
PWWP3A, TIAM2, CLCN7, NCBP2AS2, RBL1, GMCL1, ACD, MTG2, POLR1D, UBALD2, SSR1, SLC7A1, SETD2, NSD1, HOXA7, GLOD4, CLDND2, ARSI, IER3IP1, SERPINE1, WASHC2C, NFASC, CCAR2, PDLIM4, DCTN3,
PSMD3, MFAP1, TOM1L2, IL11RA, DDX49, CCDC28B, WDR59, AKR1B1, KAT6A, KCNC4, SIK3, MTA3, SEMA3B, NIBAN2, ZNF875, TCEAL8, SKA2, SPATS2L, CARD19, AP1M1, CRTC2, ARRB1, TBC1D24, CCNY, RAB6B
